TET1 (DataSet_03_269)
Homo sapiens, KnockTF

Method: differential expression after knockdown or knockout of a transcription factor or cofactor; direction is not given

Most changed genes, in the source's order (500):
CLDN16, ACTG2, A2M, SLC5A9, FLT1, TCL1B, ZNF826P, NNAT, ZNF486, IL13RA2, HLA-DRA, DUSP6, P3H2, GREB1L, SCG3, NRN1, SHISA3, DPPA3, GRPR, GPR50, NFIA, STAG3L4, DPYSL5, ABCA1, MAPRE3,
PARP8, ANXA3, VTRNA1-1, SNORA14A, NFIB, FLI1, OPN3, TMEM106C, H2AC15, SULT1C4, LYVE1, EHHADH, PLXDC2, H2AC4, CHAC1, RPL39L, RAB25, ETS1, TRIM22, ZNF257, ELAPOR1, KCNRG, PDZD4, BAG2, SNORD45B,
SPATS2L, PAK3, CDX4, TNMD, VIPR2, WWC3, LRRTM3, TSPYL5, RHOF, GLT8D2, SPINK1, RABGEF1, LRRC39, EDNRB, CMKLR2, TMPRSS11E, SLC16A2, KLHDC8B, TRIM60, SYNPO2, LHX2, ST3GAL3, GRB14, PTPRM, PROCR,
GSTM3, TRIM13, ZNF385D, SLC38A5, ZP3, PCDHB3, ADM, FAM171A2, MPPED2, ROMO1, ARHGEF35, MYB, PCDHB17P, CRYBB1, DDX25, STMN2, KCTD7, SNX10, ZNF204P, ADAMTS20, RNF25, KIF1A, COX6B1, CASP8, OR2A9P,
LRAT, DRAP1, SNORA9, IFITM1, RBAK, GALNT12, ENTREP1, GAP43, MMP16, SEMG1, DDIT4, SNORA14B, NDUFB3, SPINT1, TMEM126A, SNORD59B, SEPTIN3, SNORD104, RIPK1, ZNF737, ADA, KLHL4, TNFAIP6, KBTBD7, SMAD3,
MRPL46, PMFBP1, NLRP4, ARHGEF12, STRA6, ZNF69, MAL2, SCG5, COX8A, CCL26, PTPRU, SGMS2, ESRP1, HYLS1, TRPV1, ZNF90, GET4, NRK, RSPH10B2, C1S, SBDS, CCNA1, GUSB, CCM2, SEMA5A,
HMBS, ALDH7A1, LOC100128288, EDIL3, TSPAN7, MPP1, SNORD54, SAMHD1, DNALI1, CCS, SNORD45C, TMEM141, SNORD116-23, TSLIG3B, DPP4, NIBAN1, GABRE, DNAJC12, AGBL4, SYT13, SNORA60, HAS2, SLC44A3, KLF7, USP18,
AIG1, BACE1, NDUFA2, SLC25A38, CRCP, RNLS, PIGX, ARHGEF5, PRNP, ITGA5, DDAH1, VPS25, RIMS2, AP2M1, REEP6, OLFM2, GPM6A, TLCD5, PFN2, LAMA2, SLC9A6, TPST1, ATP7A, HLA-DQB1, SCRN3,
OC90, SLC66A3, SNORD116-11, SPC25, PBX2, PFKFB4, SCP2, RIC3, RTP1, ANKS6, SNORD36B, OLIG3, PCDHB8, NGDN, ADCYAP1R1, SNORD64, CAMK2D, CALB1, PRORSD1P, EFNA3, SATB2, CAB39L, TMEM120B, BOK, SHC3,
SNORD24, RNF152, KCND2, SNORD109B, MIRLET7F1, DGAT2, RXRG, ACVR1, MAP2K5, ZNF492, CRABP1, PSME2, MANSC1, CCND1, H4C4, ZNF680, TGFBRAP1, SNORD116-21, FABP3, FAM120C, TFPI2, KAT2B, H2BC18, CCND2, ITGB8,
LRFN5, DCAF10, HNRNPA2B1, BNC2, FGF2, TOMM7, LXN, DHRS11, APLF, SERPINI1, NELL2, ZNF93, HLA-DMA, CLDN7, MME, PLPPR2, APOE, SNORA69, SLC16A13, PEAK1, CREG1, MT1F, GRIA1, CABLES1, LOX,
SERTAD4, MAPK9, FRZB, BHLHE40, KLRB1, SLC9A7, SEL1L3, SNORA38B, RWDD2B, ELOVL4, GNG11, HLA-DPB1, CR1L, MFAP3L, SLC6A6, BARD1, CLU, NCBP2, THYN1, TYW1, HPS3, TFPT, CLEC6A, ATP6V1G2, ASL,
LIPN, TSLIG2, ACBD7, B3GALT1, TBX15, TRAF3IP2, LAMA1, TPM2, HAND1, PLLP, EPHA3, CLEC4D, ARL4D, SPMIP5, CNKSR1, PTGIS, NECAP1, LANCL1, AMN1, RNASEH2B, MLF1, WDR4, ANXA2P2, ZNF442, COL18A1,
NOSIP, CADM1, FKBP7, GABRQ, SLC1A3, BBS9, CD44, RPPH1, DUSP10, PDE4B, COX6C, F8, CLK1, GJB7, XYLT1, S100A11, RBM41, MANEAL, SNORA20, OR5P3, ST8SIA4, SLC6A9, FOXR2, STAMBPL1, CRIPTO,
GRAMD1C, PPIL3, SH3PXD2B, SEMA4A, MACC1, LIMK1, SNORD68, KCNA6, GNAZ, TERC, SNORD61, NMI, RYR2, CRABP2, FOLR1, LMO3, RYR3, ZNF578, BBS4, AMT, SIRT4, TMSB15A, SNORD60, CYRIA, ASB1,
HPGD, TBX5, SORL1, BAHD1, PLEKHO1, FAM50A, OR5P2, VMA22, PIWIL1, PSMB6, SNORA22, PARP14, C12orf57, EPHB2, IL6R, SLC47A1, EPCAM, HLA-DRB1, ACAD8, HINT2, PEX11B, YPEL1, FIGN, SLC22A3, JMJD4,
INPP5F, BID, ST6GALNAC6, SERINC5, TMSB4X, COXFA4, RAB3C, NRSN2, H2BC4, VPS11, RAD54L2, TAF7L, PABPC1L, SLC4A5, VPS8, TDRD5, TPRG1L, H2BC21, SPIN4, RNF157, LRP4, EIF5A2, SELENOM, THBS1, PARM1,
RABL2B, MT1G, ZNF528, PURB, ZNF273, TANC1, MT2A, MATCAP2, CD53, LMLN, CD99L2, CDK18, SNORD103A, ALDH16A1, ALKBH7, BNIP3, TMEM216, NCK2, GULP1, REEP2, TYRO3, GRAMD4, TM4SF18, LPAR4, ZC3H6,
LPAR3, SUN1, TNIK, EDF1, PHB1, TCF7L1, KRT10-AS1, SGK3, SERPINB1, SIGMAR1, B2M, PLCD1, SRF, POLR2L, REEP1, SMPD2, ZNF267, CCL28, NEDD4, TNS3, PODXL, HINFP, LMNA, IFITM3, FZD3,
FYRD1, TMT1B, TDRKH, VRTN, NKAIN1, LIPA, SMPDL3B, CFAP95, PRDX5, PM20D2, SDHD, PAFAH1B2, LRP12, TRIM8, PFKFB3, EPB41L5, UEVLD, SNORD59A, MRPL2, U2AF1L4, PCDHB18P, MALAT1, CYP26A1, H2AC20, SULF2
